HOXB4 (DataSet_02_64)
Homo sapiens, KnockTF

Method: differential expression after knockdown or knockout of a transcription factor or cofactor; direction is not given

Most changed genes, in the source's order (500):
RPPH1 H4C2 SCARNA13 DGKI STOX2 BMP7 H2AC21 ADAM12 EPB41L4A ABCC3 GEM H2AC20 KLHDC7B ZNF704 B3GAT1 H4C1 CREB3L3 MMEL1 H1-3 SLC22A2 ST8SIA5 SAG H1-5 APOA2 H2AC4
LY6G5C ATP6V1G2 H1-4 PLD5 MATN2 KLKP1 NECAB2 BOLL PLEKHA6 GAS7 HEG1 CLU SCARNA2 RMRP DUSP6 TNFRSF9 FHL1 SLC13A5 ARNT2 ARSI MFAP3L FITM1 PARVG H3C13 H3C2
GFRA1 VWF PRTG CYP17A1 H4C5 ZNF135 FRY NEK10 PRKN H2AC12 LRMDA EFEMP1 PDE1C FREY1 GRIK3 NAV2 CRIP2 MOG ANKRD18A AP1M2 SIGLEC5 PI16 CHN2 DNAH7 HCK
KCNMB2 COL16A1 LOC100130950 PYY2 LRP2 OSGIN1 ALDH7A1 HEATR4 SYCP3 NRXN3 MMP2 NRCAM ESR1 COL20A1 PROM2 NEK11 GRAMD2A TMEM151A MUC17 KMO RAP1GAP2 PLAAT5 VCAN ALDH3A2 ANKS1B
SIGLEC6 CACNA2D4 FUT3 LRRC15 GRIA3 FPGT-TNNI3K SELPLG NR1I2 SPAG17 CTSW CCNP ARHGEF10L TYROBP SLC22A6 USH2A WNT5A SPTBN5 ADAMTS12 UNC5D KIF5C CD34 SRL IL1B FBLIM1 ARPP21
NR5A2 ABCC13 MEGF11 IMPG1 ZFP91-CNTF LILRB4 ATAD3C LHX1 ATP10D PGBD3 RIMS4 DPP6 MRO PTPN22 HMGA2 SYN2 DPYSL5 CTNNA3 RTL5 TSSK2 UPP1 OSCP1 LILRA6 BACE2 F10
SLC4A4 MTUS1 FAM171B GLB1L3 AKAP13 ZFP28 MMRN2 HAP1 ENOX1 GADD45G SNORA8 BMP10 PRSS45P H2AC16 GPR19 SEMA5A KLF12 GRM4 ZNF365 BDKRB2 MBP INMT IL6R ITGB2 CDH15
HPX GALR2 ILDR1 PGM5 FRZB OR4D9 TRIM26 MMP28 SYT8 DRGX NOX5 DND1 RUNDC3A OTOF TMOD4 ZSCAN10 DBIL5P2 PCDHGB3 GDF1 LAMC1 SPDYA HTR7P1 HOXC4 NOTCH3 MDFI
H4C11 WNT16 KCNQ2 LFNG FZD10 FOXJ1 ABCG5 SLC47A1 SHROOM2 B3GALT2 CIITA PCLO MAFB OLIG2 ADRA2B ART3 GPR4 SAMD11 FLJ21408 RNASE4 KCNC2 PMEPA1 LOXL2 BATF PYROXD2
HTRA3 JPH2 TAGAP SERPINE1 PIK3R2 CD101 SYN1 CAMK2B WFS1 RUNX2 H2BC13 CACNG4 MFAP2 GDPD2 ALOX15 NTNG1 DDO EPS8L3 ADPRHL1 IRS2 CLDN14 ADAMTS2 PLA2G4D MIR17HG DAGLA
ADA2 BNC2 FAM149A CD44 TF MGC16275 CRIP3 SIGLEC14 ITGA6 ABLIM1 CDHR5 SLC6A4 CYTIP KCNS1 GNAT2 MYBPC3 MYPN ZAN EVPL SLC22A11 OLIG3 LILRB3 GIMAP1 LOC283731 FGD3
TRIM2 PLXNA2 SYCP2 BIRC7 IGFBP5 PRSS2 FREM1 ZBTB20 NMRAL2P ZNF781 PCDHGB4 WIPF1 HSD11B2 DNAH17 AOC2 SYT6 SDS CCN6 SYNE1 BMP6 RNF222 LRIG1 SHISAL2A ACTN2 KCNQ5
SHISA4 MGAT4A HIF3A KLB CTNND2 LRRC25 STRC RHOB IZUMO1 DDR2 MAP1S LMAN1L BEAN1 TCL6 ZNF578 TMEM59L CLSTN2 CALY SYNGR4 TTC22 SLC5A5 NTN3 RIN1 RIPOR2 EPSTI1
LRGUK PLPP3 MYOZ3 NR1I3 DNAAF8 PROZ ZG16B IL7R ZC3H12D RGS20 AK7 H2BC18 LAMA4 PCDHGA3 GNRH1 VASH2 LY6G6C EVC EPB41L1 RELB WWTR1 HHAT DNAH6 SV2C STEAP4
DSC3 ITGA11 FBXO15 FBN3 NRG2 FBXO40 PRKACG PCDH19 NPR1 KCND3 KSR2 ZHX2 CYP4F8 NEURL1B FER1L6 RAET1K PLXNA4 LOC284798 ANTXRL RARRES2 ITGAX RRAD DUOXA1 PRAG1 GPR155
CD226 ETS1 IL2RB TGFBR2 CCDC80 TECPR2 TNFSF10 HAL COX6B2 IP6K3 GABRG1 POU2F2 GPC5 OR1D2 AQP6 H4C4 HSPB6 HMCN1 STYK1 ARC LAIR1 HDAC9 PLCB4 ABCC11 CCDC149
PTAFR H2BC7 HKDC1 RBP1 CSH2 SNORC CILP2 H2BC17 EPN3 TRPM3 GABRG2 FREM2 GREB1 CHSY3 MAJIN DUSP8 CXorf58 PKD2L2 SLC18A3 SNRPN DRD4 CCDC68 RAPH1 NAALAD2 LMCD1
GADD45B FAM3B LZTS1 ATP8B1 CUBN ZBTB16 ENKUR TMEM169 HSPA12A RASSF6 TMEM26 GCGR TENT5B SAMD13 ANGPTL4 ZNF91 B3GNT3 C1QTNF1 WFIKKN2 CTSO SLC8A2 ACTN3 APOC2 ABCA1 CA14
MYH3 SPACDR CHADL ANKRD31 IFIT5 MAGED4 NEURL3 SOX7 IRS1 NECTIN1 SIT1 PIK3R5 LIAT1 DOHH TOLLIP MUC20 CX3CL1 FAT2 LIN28A FOXD4L5 DBIL5P TIPE2 CELF4 NKG7 SCARF2
ELOVL6 GATA3 PLEKHG1 SUSD2 EML1 CTSD CFP ZCWPW2 CSF2RB IQCN MAPK8IP2 GLT8D2 JUN GUCY1B2 ANG MEX3D SPDEF NR2F1 CD74 LGALS9 SHKBP1 H2BC21 DUOX1 CMTM7 CHST12
